# BRD-A97437073_Rosiglitazone_PC3_24.0_h_80.0_um

Organism: Homo sapiens
Source: Harmonizome dataset LINCS L1000 CMAP Signatures of Differentially Expressed Genes for Small Molecules
Set type: small molecule perturbation
Association: gene-small molecule associations by differential expression of gene following small molecule perturbation
Measurement: gene expression by L1000 assay

Increased expression (75):
ASNS KRT6A IL1B CLCA4 PRKCD DYNLT1 IL1RN TSPAN3 PLCXD1 MMP19 SEPTIN6 HMOX1 SPRR2B KCNK1 PPBP BMP2 IL1A CXCL3 DDIT4 SFN NPC1 HBEGF CST1 MMP11 CBS
ZG16 TRIB3 PTGS2 ATF3 IL1R2 S100A12 MYC MZB1 GARS1 CTH ARHGEF2 PMAIP1 SERINC5 DUSP2 CRCT1 CXCL2 FAM162A ATF4 CDKN1A S100A2 IL6 EYA2 CXCL8 ECM1 VEGFA
S100A7 ITGB5 PI3 SEL1L3 1060P11.3 CXCL14 KRT17 IGHM BTG3 MFAP5 BAMBI PPARD RHCG DUSP5 DHRS9 CCL20 INSIG1 NDRG1 KRT20 TNFRSF21 S100A8 CRABP2 STK10 S100A9 TSPAN7

Decreased expression (36):
ALDH1A1, ANOS1, ATP1B1, AXL, BNIP3, CAV1, CCN1, CCNB1, CDH3, CTNNAL1, CXCL9, EFEMP1, ENO1, EPB41L2, GNG11, GPRC5B, GRK5, H2AX, H2BC12, HMGN3, HOXA10, ID4, LGALS1, MAF, MDFIC,
MS4A6A, MYOF, NEBL, NRN1, PAIP1, PBK, PON3, PPARG, TEX10, TFAP2A, TFPI
